PRPF6 (DataSet_04_065)
Homo sapiens, KnockTF

Method: differential expression after knockdown or knockout of a transcription factor or cofactor; direction is not given

Most changed genes, in the source's order (500):
COL10A1, SCN5A, HOMER2, MAPK8IP2, DNAH6, SCRT1, FBN3, TMC4, VIPR1, TNFRSF11A, VWA3B, ADAMTS9, CLVS2, FAM153A, RUNDC3A, IL5RA, TECTA, NLRP3, KLF2, PRDM16, LYNX1, ATL1, GREB1, POPDC2, ADCY2,
LRIG1, ATAD3C, CGB2, AK5, PRKD1, RHBDL3, KCNMA1, MAP3K15, USH2A, RASGRF1, DNAI7, MAGEA10, OR7C1, GDAP1, FRY, MASP1, ADAMTS12, KCNJ16, MX1, FAM110B, TRIM22, RUNX3, USHBP1, NBEA, C2orf72,
CLEC18C, C1orf21, MARCHF1, VLDLR, ERN2, FHIP1A, PROX1, MTUS1, CDH15, DUOX1, CLDN4, ARHGEF17, BST1, RGS18, HPCA, HES2, AQP9, GRIA2, SAMD12, FMN1, S1PR1, WDR64, GFI1, ASB5, SYP,
OAZ3, NPW, LSP1, ARC, FIBCD1, RRAGD, SYNE2, ANKRD44, PGM5, GOLGA7B, HKDC1, GHRL, CD101, ZNF560, SPEF2, JAG1, PPP1R1B, AEBP1, PPP2R2C, IL21, ADAMTSL3, FBLN2, ZNF556, FZD3, CAPNS2,
TFAP2E, PPP2R2B, DAB2IP, GDF2, PLS3, KLF8, GFPT2, RAB15, DMRTB1, ABCA9, ADAMTS1, DPYSL5, PIPOX, TRPC2, UNC5C, KIF4B, AIF1L, CCDC30, TMEM145, SH3PXD2B, TRDN, G0S2, SATB1, CALR3, CHAC1,
PIGY, ANO2, KCNK6, TRPM1, RBMS1, ZNF829, SLC67A1-AS, SEMA3G, SLC6A13, XKR9, DGCR5, GDF9, ALDH3A2, SIGLEC10, ZBTB8A, TNFRSF4, ACP5, RGPD5, CAMK2A, PCYT1B, SULT2A1, BTN1A1, TRPV5, RNF112, GSTM5,
CHST5, PCNX2, MYOF, NDST4, SOX13, ZNF385B, TBX20, SCN3B, IGF2, PYGO1, SIRPB2, ELAVL3, FHL1, F2RL2, ARHGAP30, PMFBP1, TPRXL, SCG3, ATP13A4, TNFRSF9, PGLYRP4, TEKTIP1, SH3TC1, OR2A20P, KISS1R,
CD3E, APOC2, ZNF660, TRIM36, EGR2, CADM3, APC2, ABCG2, CCDC110, FADS6, GRIK5, GPR153, FAM167A, MGAT5B, GPR183, GPNMB, EPO, ARHGEF37, KRT222, IL4, S1PR5, FZD9, TXK, TEKT5, BSN,
DISP3, SPATA13, YBX2, IFFO1, SYT1, SUSD2, EBI3, BCHE, KLHDC7B, SLC14A2, CACNG8, SLC5A12, HMGA2, CRYBA2, SYNPO2L, SCARA5, MRGPRX2, SBK1, PEG3, FOXD4L5, MYOM2, SCN4A, ADM2, TSPAN8, ACTA1,
NXN, DLGAP3, MYCT1, GPR55, PDE1C, COL6A6, UNC13A, SLFN11, PKHD1L1, LTF, LOC100268168, GSTA2, SPATA31H1, CFI, LHX1, SPANXB1, DGKG, PCDHGB5, TPPP3, ARAP2, SEMA3C, RSPO4, CELF4, TSHZ2, SYN3,
LOC100379224, TEX19, GAGE10, JDP2, JAK3, CRISP3, PGPEP1L, CCNI2, APOA2, CASQ1, GOLGA8F, KLKB1, KLK7, ALS2CL, TMPRSS9, CAMKV, SLC38A3, VGF, MDH1B, GDF15, SPOCK2, ITIH1, CATSPERG, AOX1, ESPNL,
ASS1, RAB40A, MUC4, CABLES1, TMEM169, NIBAN3, LY6G5C, SHANK1, SERINC4, LOC645434, FAM47E, KCNMB4, ENAH, CRB2, LAMA4, LRRK1, FSD1, RPPH1, MAMLD1, KCNK2, RAB36, HAS1, PCDH12, PLEK, OLFM3,
RFTN1, FRAS1, KCNN3, CTLA4, SAMD14, IL7R, STK32A, CD14, HEG1, GJC1, C2CD4C, AIFM3, DMBT1, JAKMIP3, ZNF98, NEU4, OR13A1, LOC93432, GOLGA8IP, DDIT4, ATF5, EPSTI1, TRAF1, SLC22A17, FAM194C,
IL6, CALML6, SCRT2, ARSI, ZNF425, SPACA3, PRB3, CLEC18A, ERMN, ZC3H11D, KRT27, ERC2, PRKCE, FAM86B2, BCL2A1, GABRA2, TRIM40, ZNF302, RASGEF1C, SERF1A, NINL, FGD1, TEK, SOX15, LRRN3,
TTC9B, PALM2AKAP2, PRUNE2, GPR84, FAM90A1, LILRB3, LOC440173, PRRT2, AQP7, GPD1, CIDEC, SLC4A11, EPB41L4A, GNRH2, CDA, NHSL1, COLQ, SERPINE1, DYNC2H1, LAMP3, PFN2, CDH7, CNTNAP3, UNC5A, KLF7,
LRFN3, CCNJL, EMX1, CBLN3, CYP11A1, ATP6V1C2, CATSPER3, SGCB, CD200R1, SOAT2, OR6A2, ARL4C, FAM78B, TMEM207, SCAMP5, STRC, MGC16275, FOS, FBN1, FXYD1, PLA2G4C, UNC5B, NCF4, NAALADL2, WNT11,
GSDMC, PTGIR, AKNA, ITGAM, ITGA3, IMPG2, CHD5, XG, NECTIN4, CDH8, PLIN4, LCN12, NICOL1, CTNNA2, CALB1, BMP10, TMEM92, RPA4, TTC23L, SSX5, EML5, H4C2, INHBE, GPC1, KCNA7,
MAPK10, COL9A1, SEPTIN12, PLEKHA6, NPHP1, ADCY1, BTNL3, MAGEB6, ADIPOQ, ZNF658B, PLN, LOC153910, CCDC154, RBMS2, SRRM3, PURG, C2orf80, NOXA1, LCN6, NKD2, GPT, PARD6G, FAM133A, CAMK1D, LSAMP,
LOC100130950, FCGR3A, TNS4, ABR, SPRR2D, LOC653712, NEDD9, C1QL1, EXTL1, TMPRSS3, LPO, SOX7, SERPINB5, GPX1, BCAM, PRTN3, CRB3, MTUS2, FAM151B, SSPOP, IQCF3, OR1F1, TMT1B, SH2D1A, ZNF628,
MAP1LC3A, CTH, RHBDF2, ZNF385D, TRERF1, AP1M2, C16orf46, SYN1, APOL3, PDE6G, PSAT1, PACSIN3, FCRLB, PCDHGB2, MAP3K13, TMEM59L, CD274, PCK2, RBPMS2, GPT2, SLC4A8, MYLK, PDZD4, SLC4A4, ULK2
